Paclitaxel_NCI-H2030
Homo sapiens, Harmonizome dataset Tahoe Therapeutics Tahoe 100M Perturbation Atlas

Paclitaxel perturbation in NCI-H2030 cell line (Tahoe Therapeutics)

Set type: drug perturbation
Association: gene-drug perturbation associations by differential expression of gene following drug perturbation
Measurement: gene expression by RNA-seq

Increased expression (100):
PM20D1 SMOC1 DSCAM HIVEP2 SPAG9 NTN4 EEF1A1 CNOT1 HSPA8 NAMPT DYRK1A ARIH1 CYP1B1 UBR5 PHF3 KYNU FBXL20 NPM1 FGA MATR3 ZC3HAV1 KDM3A NEK7 IFRD1 PPP6R3
HNRNPC SYNE2 IFIT2 ZSWIM6 RPL4 PPP1R15A PUM2 GALNT2 TUBB4B TUBB TRA2A RPL3 HNRNPH3 AURKA KANSL1L TXNDC16 NCKAP1 MTUS1 SLC7A5 JAK1 PAPOLA KDM6A FGG RBM33 ATF6
PIK3R3 WDFY3 SAFB CYP24A1 BRD2 NPTN CCL5 HIF1A KIAA1217 ARHGAP21 NUP153 YPEL5 PDE10A ARID1B KIAA0319 ELF2 PPP1CB RPS2 OGA HNRNPM CTNNB1 CHD1 TBL1XR1 NR3C1 CUL3
RNF145 ASPM ABI1 UBAP2L TUBA1A B4GALT5 OSBPL9 MRTFA HNRNPU GLS2 HBP1 SMAD2 ATOSA EIF4A2 AKR1C3 SCAF8 H2AC6 ARHGAP17 SERINC1 ZBTB10 MSMO1 CREBRF ABTB2 GNAI1 CNOT6L

Decreased expression (100):
MT2A GAPDH ROBO2 VIM TMSB10 GRAMD1B THSD4 HSP90AA1 DOCK4 FTL ACTG1 PITPNC1 PDE4D AKAP12 TM4SF1 ERO1A CMIP IGF2 MCL1 IER3 S100A6 STC1 TFPI2 RPL23 PYGL
RPL19 CXCL8 PTMA IGFBP3 P4HB PKM FLNB DOCK5 MAML3 EGR1 RPS8 RPLP1 RPL35A SRGAP1 SAMD4A LDHA UBASH3B PFN1 EGFR PABPC1 FAM107B TPM4 S100A10 FMNL2 ITGA2
RPS6 NAV3 RPS29 EIF1 RPL31 POTEF FTH1 RPS19 GPRC5A RPL37A DYNC1H1 ACTN1 NRG1 COXFA4L3 RPS21 SHANK2 PLOD2 ARHGAP26 SERPINE2 RPL36 ASPH PDLIM5 HMGA1 ERRFI1 S100A11
ITGB1 RPS25 SLC38A2 HSP90B1 BNIP3L LGALS1 BICC1 TFPI AK1 RERE ARPC2 OSMR EXT1 AGAP1 TXNRD1 SVIL HLA-B PRDX1 ERBIN KCNMA1 YWHAB GLIS3 SLC38A1 RPS23 RPS16
